Organism: Homo sapiens
Source: Harmonizome dataset Tahoe Therapeutics Tahoe 100M Perturbation Atlas
Set type: drug perturbation
Association: gene-drug perturbation associations by differential expression of gene following drug perturbation
Measurement: gene expression by RNA-seq

Increased expression (100):
ERO1A AKAP12 HSP90AB1 KTN1 ITPR2 EML4 WWOX TPM3 ERRFI1 SEMA3C TANC2 VCL P4HB POTEF PHLDB2 HDGF WWTR1 SRRM2 HSP90B1 GBE1 CDK2AP2 MACROD2 FTH1 DLGAP1 ESYT2
PDIA3 LOC102724023 HLA-B MDGA2 PRELID2 HLA-A FAM13A ATP2B1 LUC7L3 MCTP1 RASSF8 SLC4A7 DTNA PDE10A VIM GRAMD1B SVIL PKM TIPARP ATP1B3 CDCP1 MAGEA4 AKAP9 ATRX KDM5B
ADGRB3 PPFIBP1 TRIM9 PHLDA1 SET CALD1 HOMER1 NEBL RAB7A PNN NRDC ITSN1 DOCK5 SYT1 SLIT2 SMIM44 DSPP UBA6 TPM4 PTMS ELL2 CTNNA2 SNAP25 ANXA5 FOS
ACTR2 CCDC88A PFN1 VMP1 CACNA1A TBK1 PA2G4 PDIA6 FHIT SDK1 ARIH1 RAI14 ANKRD36B LUZP1 APLP2 HSPD1 UGCG CHD1L NUP58 KDM2B ZNF148 NCAM2 PPIG B3GALT1 TMTC2

Decreased expression (100):
TFPI2, HNRNPA2B1, RAD51B, TRIO, NF1, PPP6R3, USP34, ACTG1, ZFAND3, PABPC1, NIPBL, CAVIN1, ZCCHC7, STAT1, NPM1, FBXO11, NABP1, MYL12B, NFAT5, RPS21, KDM3A, RPS3, GAPDH, RPL12, ZMYM2,
GPHN, PUM2, RPL23, PTK2, RPS8, TMSB10, AP3B1, RPLP0, KCNMA1, TXNRD1, AHNAK, GNAI3, PTPRF, SRP72, PPP2R5E, RPL37, CLIP1, ERC1, BCAS3, HSPA5, AEBP2, DDX5, BBX, SFPQ, LRRC23,
RICTOR, GATAD2B, ARL6IP1, LRPPRC, RPL37A, BIRC6, UBC, CLTC, TAS2R14, NAMPT, EIF1, CSDE1, MCL1, OGA, AP2B1, SIPA1L1, CALM2, PCNX1, MARCHF6, AGAP1, YWHAE, RACK1, TMEM131, MKLN1, HNRNPC,
NUFIP2, DENND1A, LOC112694756, SHANK2, WDPCP, PPFIA1, PPP1R10, RPS29, HP1BP3, R3HDM2, ARB2A, ZNF217, PKP4, RPL6, RPL26, RPL13A, CDK13, THSD4, PAN3, PPM1L, HNRNPH1, IGF2BP1, TM4SF1, RPS27, WDR70

Gene list: Tucidinostat_NCI-H23
Tucidinostat perturbation in NCI-H23 cell line (Tahoe Therapeutics)
